Gene list: GSTO1
Species: Homo sapiens
Database: Harmonizome dataset LINCS L1000 CMAP CRISPR Knockout Consensus Signatures
Description: glutathione S-transferase omega 1. The protein encoded by this gene is an omega class glutathione S-transferase (GST) with glutathione-dependent thiol transferase and dehydroascorbate reductase activities. GSTs are involved in the metabolism of xenobiotics and carcinogens. The encoded protein acts as a homodimer and is found in the cytoplasm. Three transcript variants encoding different isoforms have been found for this gene. [provided by RefSeq, Jul 2010] (NCBI Entrez Gene Database, 9446)
Link: https://ncbi.nlm.nih.gov/gene/9446
Set type: gene perturbation
Association: gene-gene associations by differential expression of gene A following perturbation of gene B
Measurement: gene expression by L1000 assay

Increased expression (250):
CLU, RB1, MT1E, KRT7, PTN, CDC20, ELN, GPX1, MT1H, CD81, KRT18, PDGFRA, THBS4, MT1X, CCP110, MGLL, ADIRF, CDO1, CD320, SIRT3, SMAD7, KAZN, MT1M, SERPINE2, CCL4,
BGN, CNTN1, FIS1, PEG3, ACTN4, C1QB, C1QA, GPX3, GNA11, MT1F, TMEM176B, ZCCHC24, CDCA4, COMP, PHACTR2, GAS1, SFRP4, HMGCS2, MGP, CDKN2C, ISLR, NEFH, MT1HL1, TOMM34, KANK2,
VDAC1, NR2F1, EFHD1, CPT1A, SEPTIN10, DNAJA3, LDOC1, CD9, TIMP1, PTCH1, SOX9, CST3, FGFR1, SERPING1, PXDN, C1R, TNS3, PWWP3A, CPNE1, CPS1, COL9A3, PDGFRL, TSPAN12, MELK, RNPS1,
DLK1, SPRY1, MT2A, IGHMBP2, ZFHX4, DHRS2, ABAT, PCNA, RRBP1, ITIH3, ARHGAP29, ZMIZ1, LAMP5, VCAM1, TCF4, EML3, ACADVL, CILP, MECOM, SLC1A3, SLIT2, BTBD3, IGFBP6, RAB8A, ABCA8,
NR3C1, MACROD1, DSE, NDUFAF3, C9, GAS6, G0S2, IFITM2, IRAK1, MB, ICMT, CCND1, TUBB4B, EVA1B, ENO3, CCDC92, BRD4, COQ8A, MT1G, MEG3, H1-0, LIMCH1, IFITM3, MET, PPP1R14B,
CTSZ, FXYD6, CDKN1C, SNRPB, ITGBL1, NR2F2, PTPRD, SIX1, SETBP1, A2M, ENG, IGFBP4, RGS1, HMGN5, FBLN5, UBE2S, IQGAP2, OXTR, RABAC1, PTP4A2, ENPP1, KIF1A, OGN, SLC26A2, SRGN,
ELK3, ITM2A, PCK1, SLC25A13, CCL8, ATP13A2, KEAP1, ARID4A, IVD, AMOTL2, TNNT1, REEP1, CTNND1, TXLNA, TYMS, TRIM28, MBOAT7, LMNB2, TRIO, ADO, CAPG, PEG10, PTBP1, SLC37A4, KRT17,
DRAP1, NCAM1, LGALS1, SPARCL1, TNK2, PRRC2A, SGCE, SLC43A3, METRN, DUSP5, TIMM22, CMTM6, LOXL1, MEOX2, MBL2, UGDH, HSD11B1, MYBL1, COASY, MPPED2, SLC46A3, FUT8, FAM3C, SLC38A1, CXCL9,
POLR2L, TBL2, WWC3, MYOF, PIN1, TMEM176A, IFITM1, CALR, BEX1, TCTA, BCAT2, MTHFD1, ATP2B2, HYOU1, STAB1, P4HTM, QKI, MMP2, TLN1, SPINK1, PDIA4, ATP9A, ZBTB38, FOXD1, APMAP,
GZMK, TARP, FBN2, C3, PLCB3, LGALS3BP, TSPO, PLK2, HMGB3, FSTL1, ABCA2, ACTC1, PPP1CA, ZHX3, TIMM13, PKM, SYNE1, NNMT, ANGPTL7, XYLT1, MFGE8, MSN, RELN, EFHD2, TUFM

Decreased expression (249):
CEACAM6, TLCD3A, CXCL5, PRAME, CEMIP, CSTA, CEACAM1, IVNS1ABP, PAK1, AQP3, CXCL8, XIC, RGS10, ARPP19, TCN1, CXADR, MMP10, RGCC, KCNJ15, MEIS2, ESRP1, S100A9, F2RL1, EIF5, NTS,
CEACAM5, NEBL, HPGD, CD52, CA12, CXCL3, LAMP3, TFRC, S100A7, ZMYM2, CCL20, WFDC1, PDZK1IP1, LPAR6, KYNU, CRYBG1, SLC6A14, SH3YL1, ADM, NREP, GCNT3, CALML3, MCL1, MYO1B, BCL2A1,
COCH, KLF4, LSM5, ATF3, CASP10, SELENBP1, POLR1D, DNAJC10, SPRR1B, SCGB2A1, TYRP1, TCIM, SLC15A2, ADD3, EMX2, TUBB2A, SLC7A11, TNC, NPR3, PELI1, ODC1, CALML5, GJA1, EGR3, MME,
ACTG2, CLCA4, TUFT1, PIP, MMP8, S100A12, CD1E, SLC47A1, ALDH5A1, MGAM, CD200, TACSTD2, PTGER4, BCL11B, GCH1, GNA13, TUG1, CST1, SLC1A1, CORO1C, MAPK1, CHEK1, USP15, MICA, MAOA,
MAPK13, SP140L, CEBPG, USP3, PTBP3, RAB25, RPS4Y1, PRPF4, SLCO3A1, GRB7, SPINK5, EIF2S3, SELL, SCGB1D2, GABRA5, HDAC9, COPS2, CASP8, CAST, CCR7, LTF, KLK11, ZNF589, HLA-DOB, SPRR2B,
S100A8, CNPY3, ROBO1, NDUFB5, NMD3, CHRNA3, MAP2K6, RUBCNL, PPP3CA, TREM1, EVI2A, FXYD3, DUOX2, POLE3, TKTL1, ARHGAP15, IL27RA, BAMBI, OGA, UBE2E3, RAB38, B4GALT4, GYPC, LRRN3, BCL11A,
SVIL, CARMIL1, TMEM14B, NXN, GPATCH2, HAT1, CXCL1, PTPN22, GPX2, SH3GLB1, FZD5, KLK10, TFF1, LMCD1, FYB1, HS2ST1, SERPINB2, MUC4, SLC25A6, HERC6, GPRC5A, PTBP2, LY6D, WDR26, OXA1L,
CLEC2B, CETN2, CLCA2, GALC, ZFP36, NQO1, PPP6C, TRIP12, NFYA, LEF1, ZNF467, ABHD5, STXBP6, NEU1, ORC4, MAL, PRR7, MARCHF6, NEDD9, MMP12, PALLD, CMAHP, COX4I1, CADM1, MYO5A,
PRKRA, RCHY1, SDC1, ME2, DYRK3, IFI44, SAT1, LGALS2, DIPK1A, CYP4B1, PRKAA1, KLHL24, ERP44, ADPRM, DGKA, NQO2, EGLN3, TJP2, AZIN1, PMAIP1, SLC31A1, ID3, GIPC2, MX1, MAP1LC3B,
EGR1, CLNS1A, MPHOSPH8, HOMER3, EIF3H, CAMK2N1, CCL14, BAZ1A, PITX3, APOBEC3A, ACE2, TXNL4B, YPEL5, ACP3, MRS2, EPCAM, CYP24A1, ABCG2, LTB, PDCD10, CGGBP1, CALB1, ASRGL1, CNIH4
